Organism: Homo sapiens
Source: Harmonizome dataset Carcinogenome Chemical Perturbation Carcinogenicity Signatures
Set type: small molecule perturbation
Association: gene-small molecule perturbation associations by differential expression of gene following small molecule perturbation
Measurement: gene expression by L1000 assay

Increased expression (6):
MCOLN1 DNMT3A NUCB2 SECISBP2 ALG12 RELB

Decreased expression (9):
- MT1X (metallothionein 1X)
- CDC20 (cell division cycle 20)
- RPA3 (replication protein A3)
- IGFBP7 (insulin like growth factor binding protein 7)
- TM9SF3 (transmembrane 9 superfamily member 3)
- ADI1 (acireductone dioxygenase 1)
- IER3 (immediate early response 3)
- MCUB (mitochondrial calcium uniporter dominant negative subunit beta)
- PROM1 (prominin 1)

Gene list: CRCGN015_HEPG2_48H:H09
4-aminostilbene 11.15 um perturbation at 48 h in HEPG2 (Carcinogenome)
